Gene set: ECE2
Species: Homo sapiens
Database: Harmonizome dataset CM4AI KOLF21J CRISPRi Gene Perturbation Atlas
Description: endothelin converting enzyme 2. This gene encodes a member of the M13 family, which includes type 2 integral membrane metallopeptidases. The encoded enzyme is a membrane-bound zinc-dependent metalloprotease. The enzyme catalyzes the cleavage of big endothelin to produce the vasoconstrictor endothelin-1, and plays a role in the processing of several neuroendocrine peptides. It may also have methyltransferase activity. Alternative splicing results in multiple transcript variants. [provided by RefSeq, Aug 2013] (NCBI Entrez Gene Database, 9718)
Set type: gene perturbation
Association: gene-gene perturbation associations by differential expression of gene A following perturbation of gene B
Measurement: gene expression by RNA-seq

Increased expression (240):
BMP8B, ADGB, BIRC3, BIRC7, LY6H, SLC28A2, WNT16, UMODL1, KCNE1, CRX, TCAF2, SHCBP1L, TYRP1, XCL1, IL16, ADH1A, NEU4, CLEC6A, RPE65, SFXN3, DIRAS2, NEUROG3, SYCE3, TCP11, GAD1,
ACSL5, SLC2A5, TLDC2, NR2F2, GRM1, NFE2, ABRA, ISLR2, TDO2, PRR29, SHE, PNOC, ATOH8, FOXC1, TMC8, ATP1A4, ACY3, MYL4, PAPOLB, ANKRD30B, IL6, ACTL10, SH3TC2, IZUMO4, CFAP45,
PRB1, HBA2, NRN1, XPNPEP2, SIX6, CAPN14, PCDHA3, ZIC4, ANXA13, IL31RA, PGC, VSX2, CHRD, LOC124906892, KLHL33, OASL, TMPRSS11F, GLP2R, S100B, ALG10B, SOX18, BHLHE22, IL5RA, PDZD9, IL1R1,
SLC25A41, SH2D6, EPB42, HCRTR1, OR10K1, MAP3K7CL, SLC5A7, CDH5, GPR52, HPCAL4, ENTHD1, FCGR1A, MS4A13, KLRK1, TKTL1, CLEC2A, POU2AF1, MINAR2, AICDA, COL9A2, KHDC3L, ACSBG2, H2AC1, CFAP97D2, DLX5,
LYZ, SMIM38, HTD2, GBP4, PCDHGA3, PCDHGA2, ARL13A, MS4A1, ISL2, IL11, GNGT2, PRDM9, LOC124903372, OR5B2, KCNA5, SAXO3, WNT4, CXorf58, FKBP1C, DRC1, ZNF831, GJC2, GOLGA8T, OR9H1, FAM90A12,
FUOM, ITGAD, DPEP2NB, RGS8, CCNI2, OR13G1, EFCAB12, SPMIP9, SPMIP11, DMRTB1, PSKH2, IRX4, FGF10, SLITRK1, PLGLB2, ALOX15B, PRAM1, PTGDR, TMIGD3, RHCG, NAT16, CD84, ANGPTL5, IFITM10, ZPLD1,
PSMA8, NNMT, MAGEA12, ANKRD2, TSKS, MCHR1, AQP4, NOX1, DGCR6, BPIFB4, TNFRSF11B, GCSAML, WFDC6, CALHM3, GBP6, CD52, HCRT, ZNF728, APOD, GNA15, VAX2, LRRC43, NKPD1, HUS1, DNAJC12,
SLC25A24, UFL1, GLA, PNPLA1, METAP2, INHBE, OR2A14, PLCXD3, C19orf44, ACAP1, TRIM45, LGR5, BASP1, RSPH14, NPIPA6, GPRC6A, NLRC4, TTC16, SLC10A4, DIO1, RASL11A, RRH, OLFM3, SOCS6, MIER3,
PTDSS2, DSP, KLHL42, VIM, EML3, RRAGD, YIPF7, CCBE1, AP1B1, HLA-F, ZNF175, RHBDD1, SDS, TMEM204, IL1RAP, ZNF652, EFNB3, EXOC7, GPS1, KDELR2, CDIP1, TNFSF9, EXD2, LHX8, TENT2,
TSPAN10, NBPF12, ELK4, GDF3, ANKEF1, KLC1, CPM, BTN1A1, PHKG2, FUCA2, SERPINB1, TMEM230, WDR1, FADS3, SLC25A3

Decreased expression (101):
- TMEM82 (transmembrane protein 82)
- CERKL (CERK like autophagy regulator)
- MR1 (major histocompatibility complex, class I-related)
- RUNX1 (RUNX family transcription factor 1)
- KPNA7 (karyopherin subunit alpha 7)
- AQP1 (aquaporin 1 (Colton blood group))
- PCDHB12 (protocadherin beta 12)
- OR1F1 (olfactory receptor family 1 subfamily F member 1)
- SLC22A14 (solute carrier family 22 member 14)
- C19orf73 (chromosome 19 open reading frame 73)
- EBI3 (Epstein-Barr virus induced 3)
- GPR55 (G protein-coupled receptor 55)
- RIMBP2 (RIMS binding protein 2)
- GSTM5 (glutathione S-transferase mu 5)
- VSTM2A (V-set and transmembrane domain containing 2A)
- FAM181B (family with sequence similarity 181 member B)
- NCCRP1 (NCCRP1, F-box associated domain containing)
- CD300A (CD300a molecule)
- CDHR4 (cadherin related family member 4)
- ANKRD53 (ankyrin repeat domain 53)
- CCER2 (coiled-coil glutamate rich protein 2)
- CTXN2 (cortexin 2)
- ODAD1 (outer dynein arm docking complex subunit 1)
- CPHXL2 (cytoplasmic polyadenylated homeobox like 2)
- RASGRP3 (RAS guanyl releasing protein 3)
- HTR1B (5-hydroxytryptamine receptor 1B)
- CBLIF (cobalamin binding intrinsic factor)
- SPATA16 (spermatogenesis associated 16)
- CFAP73 (cilia and flagella associated protein 73)
- PCDHGA5 (protocadherin gamma subfamily A, 5)
- RPS21-DT (RPS21 divergent transcript)
- NPHP3 (nephrocystin 3)
- DGAT2 (diacylglycerol O-acyltransferase 2)
- BRCA1 (BRCA1 DNA repair associated)
- NEURL2 (neuralized E3 ubiquitin protein ligase 2)
- SMC1B (structural maintenance of chromosomes 1B)
- TRAF7 (TNF receptor associated factor 7)
- TMEM165 (transmembrane protein 165)
- U2SURP (U2 snRNP associated SURP domain containing)
- FAM149B1 (family with sequence similarity 149 member B1)
- ANO5 (anoctamin 5)
- DDX6 (DEAD-box helicase 6)
- MYH2 (myosin heavy chain 2)
- PRPF40B (pre-mRNA processing factor 40B)
- SSUH2 (ssu-2 homolog)
- ADIPOR1 (adiponectin receptor 1)
- TMEM139 (transmembrane protein 139)
- CYP2B6 (cytochrome P450 family 2 subfamily B member 6)
- SOX10 (SRY-box transcription factor 10)
- PIK3C2G (phosphatidylinositol-4-phosphate 3-kinase catalytic subunit type 2 gamma)
- VEGFC (vascular endothelial growth factor C)
- TEX30 (testis expressed 30)
- PCGF3 (polycomb group ring finger 3)
- ANXA11 (annexin A11)
- ZKSCAN3 (zinc finger with KRAB and SCAN domains 3)
- CLEC2L (C-type lectin domain family 2 member L)
- ATG9B (autophagy related 9B)
- TARBP2 (TARBP2 subunit of RISC loading complex)
- WWOX (WW domain containing oxidoreductase)
- RAVER1 (ribonucleoprotein, PTB binding 1)
- CHRNA4 (cholinergic receptor nicotinic alpha 4 subunit)
- CAGE1 (cancer antigen 1)
- ARHGDIG (Rho GDP dissociation inhibitor gamma)
- FBXO33 (F-box protein 33)
- MTNAP1 (mitochondrial nucleoid associated protein 1)
- AKR1D1 (aldo-keto reductase family 1 member D1)
- HHAT (hedgehog acyltransferase)
- SHOC1 (shortage in chiasmata 1)
- GRK7 (G protein-coupled receptor kinase 7)
- CHORDC1 (cysteine and histidine rich domain containing 1)
- CYP7B1 (cytochrome P450 family 7 subfamily B member 1)
- B3GALNT2 (beta-1,3-N-acetylgalactosaminyltransferase 2)
- CAMSAP1 (calmodulin regulated spectrin associated protein 1)
- HP1BP3 (heterochromatin protein 1 binding protein 3)
- FNBP4 (formin binding protein 4)
- CLDND2 (claudin domain containing 2)
- DHRS2 (dehydrogenase/reductase 2)
- TTC39B (tetratricopeptide repeat domain 39B)
- SC5D (sterol-C5-desaturase)
- NR4A2 (nuclear receptor subfamily 4 group A member 2)
- RHOV (ras homolog family member V)
- FGF1 (fibroblast growth factor 1)
- PLAC8L1 (PLAC8 like 1)
- LEMD2 (LEM domain nuclear envelope protein 2)
- FRG1 (FSHD region gene 1)
- PTPN18 (protein tyrosine phosphatase non-receptor type 18)
- TWNK (twinkle mtDNA helicase)
- HJURP (Holliday junction recognition protein)
- CNOT10 (CCR4-NOT transcription complex subunit 10)
- PDE4A (phosphodiesterase 4A)
- CCND2 (cyclin D2)
- SH3PXD2A (SH3 and PX domains 2A)
- ZNF736 (zinc finger protein 736)
- TOR4A (torsin family 4 member A)
- ZNF446 (zinc finger protein 446)
- CLU (clusterin)
- KCNV2 (potassium voltage-gated channel modifier subfamily V member 2)
- HIRIP3 (HIRA interacting protein 3)
- FAM168A (family with sequence similarity 168 member A)
- PDE10A (phosphodiesterase 10A)
- VRK1 (VRK serine/threonine kinase 1)
